CRCGN017_MCF10A.WT.HP_24H:B08
Homo sapiens, Harmonizome dataset Carcinogenome Chemical Perturbation Carcinogenicity Signatures

5,7-dichloro-4-(4-fluorophenoxy)quinoline 34.3 um perturbation at 24 h in MCF10A.WT.HP (Carcinogenome)

Set type: small molecule perturbation
Association: gene-small molecule perturbation associations by differential expression of gene following small molecule perturbation
Measurement: gene expression by L1000 assay

Increased expression (9):
SLC37A4, SPAG4, SQOR, AXIN1, CHAC1, TENT4A, ABCB6, TRAPPC4, MMP2

Decreased expression (20):
- SLC25A46 (solute carrier family 25 member 46)
- MSMO1 (methylsterol monooxygenase 1)
- SLC5A6 (solute carrier family 5 member 6)
- VAT1 (vesicle amine transport 1)
- PPIC (peptidylprolyl isomerase C)
- SGK1 (serum/glucocorticoid regulated kinase 1)
- CD81 (CD81 molecule)
- ERC2 (ELKS/RAB6-interacting/CAST family member 2)
- MSN (moesin)
- S100A8 (S100 calcium binding protein A8)
- RALGDS (ral guanine nucleotide dissociation stimulator)
- COPS7A (COP9 signalosome subunit 7A)
- ADRB2 (adrenoceptor beta 2)
- RPS5 (ribosomal protein S5)
- RPS8 (ribosomal protein S8)
- MVD (mevalonate diphosphate decarboxylase)
- NOP53 (NOP53 ribosome biogenesis factor)
- MAPK3 (mitogen-activated protein kinase 3)
- PFN1 (profilin 1)
- XPNPEP1 (X-prolyl aminopeptidase 1)
